Rofecoxib-775 mg/kg in Corn Oil-Rat-Heart-5d
Rattus norvegicus, Enrichr library DrugMatrix

Set type: genes differentially expressed in rat or human cells and tissues after a compound
Resource: https://ntp.niehs.nih.gov/drugmatrix/

Up-regulated or higher (312):
Abcb10, Abcc1, Acadl, Actn2, Adamtsl4, Ahdc1, Ak3, Anapc5, Anp32a, Ap2m1, Apoo, Arhgef12, Arid2, Arl2bp, Arl6ip5, Arl8b, Atp1b1, Atp2b1, Atp5f1a, Atp5mc3, Atp5po, Atp6v1c1, Atp6v1f, Atp6v1h, Babam1,
Babam2, Bach1, Bag3, Baiap2, Bcr, Bfar, Bhlhe41, Brpf1, Btf3, Bzw2, Camk2g, Camk2n1, Casq2, Cavin1, Ccdc141, Ccdc86, Ccl2, Ccl6, Ccnd2, Ccnt2, Cd36, Cd63, Cdc42, Cdh13, Cdk19,
Cdv3l1, Cggbp1, Cidea, Cipc, Cisd1, Ckm, Clic2, Clps, Clpx, Clu, Cnot8, Col5a1, Cope, Copz1, Coq7, Coq9, Cox17, Cox6a2, Cpa1, Cpb1, Cpd, Cpne3, Cr1l, Crat, Creg1,
Cs, Csde1, Csrp3, Cstb, Ctdsp1, Ctsh, Cxcl11, Cxxc5, Cycs, Cyp26b1, Dcn, Ddit4l, Ddx24, Ddx6, Desi2, Dexi, Dgat2, Dlc1, Echs1, Egln1, Ehd4, Eif3a, Emc10, Emc3, Eml2,
Eps8, Etfb, Fads3, Fbl, Fitm1, Fitm2, Fth1, Gadd45a, Gda, Glul, Gnao1, Gp2, Gpatch8, Gpihbp1, Gsk3b, Hddc2, Hectd1, Hip1, Hipk2, Hspa4, Hspb7, Idh3g, Immt, Inha, Isg20l1,
Itgb1bp2, Itm2c, Ivd, Jade1, Jam2, Kansl2, Kcnk3, Klf6, Klf9, Kmt2e, Kmt5a, Lamp2, Ldb3, Ldha, Ldhb, Lgals1, Lgals3, Lman1, Lmod2, Loxl2, Lrg1, Lypla2, Magt1, Man2a2, Map3k12,
Mapk8ip1, Mdh2, Med1, Mgp, Micos10, Mpp1, Mrpl16, Mrpl18, Mrpl43, Mrpl45, Mrps16, Msi2, Msl2, Mtdh, Mtmr9, Mxd4, Myadml2, Myl3, Mylk3, Nap1l4, Napa, Ndufa3, Ndufaf8, Ndufb10, Ndufb11,
Ndufb5, Ndufb7, Ndufs2, Ndufs6, Ndufs7, Ndufv2, Nf1, Nfib, Nit1, Nit2, Nr0b2, Obscn, Oxr1, Paics, Palm2akap2, Papola, Park7, Pccb, Pcmtd1, Pcmtd2, Pdia3, Pdk4, Pdlim5, Pdrg1, Penk,
Pfdn1, Pfkm, Phospho1, Pi16, Pla2g1b, Plcg1, Pln, Plpp3, Pnpla2, Poglut3, Pola2, Ppp1r14c, Ppp1r18, Ppp2ca, Ppp3ca, Prkar2a, Psma4, Psma5, Psmb7, Psmc2, Psmc5, Psmd12, Psmd4, Psmg1, Ptp4a3,
Pts, Pxmp4, Qki, Rab29, Rabl6, Rad23b, Rai14, Ramp2, Rasa1, Rbm25l1, Retsat, Rgs5, Rhoa, Rnf10, Rnf114, Rock2, Rpl12, Rpl23, Rps10, Rps20, RT1-Da, RT1-DMb, Rtl8a, Rtn4, S100a9,
Samm50, Sec31a, Selenoi, Serf2, Serping1, Sertad2, Sesn1, Sgcb, Sh3bgr, Slc25a20, Slc4a1ap, Slc4a4, Slc6a8, Smpd1, Snx33, Sod1, Sod2, Spop, Srrm2, St3gal5, Stat3, Stt3b, Stx4, Stx7, Swi5,
Tcf4, Tcp1, Tcp11l2, Timm13, Tle5, Tmed7, Tmed9, Tmem147, Tmem256, Tmem38a, Tmem50b, Tnpo3, Tor1aip1, Tpt1, Trappc5, Trim72, Tsc22d4, Tsn, Txlnb, Txn1, Txndc12, Tyrobp, Ube2g1, Ube2r2, Usp2,
Usp28, Vezf1, Vps11, Wbp1l, Wbp2, Wdfy1, Ybx1, Yme1l1, Ypel3, Zbtb7a, Zfhx4, Zfp36l2

Down-regulated or lower (288):
Kdelr2, Egln3, Cmbl, Pecr, Klhl7, Csrp1, Atf3, Rpsa, Pdlim3, Col4a5, Rack1, Depp1, Shank3, Ccn2, Ltbp4, Tmed2, Jun, Tagln2, Rab5if, Vegfb, Ifrd1, Dennd2b, Arhgap21, Capg, Pdcd6,
Cryab, Cltc, Tagln, Pfdn5, Cnn3, Selenof, Lix1l, Hspb6, G0s2, Ifit2, Rps6, Smim7, Txnip, Hcfc1r1, Eif2b4, Lamb1, Aqp7, Vegfa, Popdc2, Ptpn11, Miga2, Selenop, Rd3l, Lamp1, Mrps23,
Akr1b1, Coq3, Rhoc, Nme2, Hsbp1, Zfp36, Cops9, Acads, C1qbp, Pacsin2, Sar1b, Abra, Enc1, Hnrnpm, Tppp3, Plpp7, Kmt2b, Spink8, Nexn, Canx, Myadm, Pklr, Prdx1, Acta2, Mlip,
Fkbp1a, Igfbp5, Mrps35, Pla2g5, Dsp, Atp5f1d, P4hb, Cep19, Rrad, Rnpep, Btg2, Baat, Adamts1, Cox7b, Rpl35a, Tpm2, Hk1, Spag9, Hprt1, Gfm1, Hmga2, Slc16a1, Mfn2, Habp4, Cdkn1a,
Arap1, Ngdn, Cox8b, Marcks, Slain2, Mrps14, Tspan12, Mtx2, Kank1, Dnaaf9, Ibsp, Nid2, Bmal1, Prdx2, Eln, Pacc1, Sert1, Rbm10, Col6a3, Wdr1, Aldh6a1, Osbpl9, Hnrnpk, Cav1, Isca1,
Coa5, Acsl3, Gask1b, Ywhah, Gclm, Timm17a, Mmp2, Pcsk6, Fundc1, Pmpca, Ppp1cc, Chchd3, Mpc1, Ccng1, Wdr83os, Schip1, Ywhag, Vim, Gspt1, Pmp22, Gpx3, Lage3, Ppa1, Vdac3, Trim35,
Zfp410, Gja1, Arf4, Hadhb, Ppp1cb, Hipk1, Atp5mc2, Mavs, Tmem222, Acadm, Plec, Tuba1b, Bri3, Tmem126a, Ctbp1, Pdlim1, Acaa2, Cd74, Nptxr, Fos, Sdcbp, Vps51, Timm10, Uqcrc2, Faap24,
Mybpc3, Rps8, Rps3a, Tpm4, Calm2, Mtus1, Myh9, Hspb8, Plpbp, Rps17, Dnaja2, Sorbs2, Dusp3, St3gal6, Snx5, Adora3, Kcna2, Sln, Alas1, Mrpl15, Pgam1, Tnni3, Fam111a, Cdc5l, Dlat,
Mag, Ppp1r3c, Vamp4, Rhog, Strn4, Rpl10, Dab2ip, Hspa5, Vdac2, RGD1565889, Doc2g, Lum, Fhl2, Adprhl1, Hadh, Pxmp2, Sparc, Snrnp27, Macrod1, Pabir1, Inhbe, Fam120a, Map4k3, Pitpnb, Fblim1,
Flna, Adam10, Zfp638, Glod5, Ifngr1, Tpm1, Nnt, Ldhal1, Plat, Slc38a2, Man1c1, Dot1l, Pcsk7, Ndufa10l1, Ugp2, Grpel1, Sulf2, Tacr1, Myh11, Papss1, Mrps33, Itga7, Pkdcc, Mrpl28, Ackr3,
Ndufa5, Pdk1, Tfrc, Nrep, Pgm5, Tgm2, Araf, Uso1, Tmem14c, Tgoln2, Lrrc4b, Dennd5a, Cfl1, Rps15, Cpt1b, Ddx1, Rab3a, RGD1561181, Dstn, Hrc, Sparcl1, Col6a1, Uqcrh, Plaat3, Cox5a,
Ccdc80, Acta1, Tbca, Tigar, Mlycd, Slc25a3, Smad5, Sdf4, Gstp1, Decr1, Prph, Bola3, Apln
